Organism: Homo sapiens
Source: Harmonizome dataset LINCS L1000 CMAP Signatures of Differentially Expressed Genes for Small Molecules
Set type: small molecule perturbation
Association: gene-small molecule associations by differential expression of gene following small molecule perturbation
Measurement: gene expression by L1000 assay

Increased expression (90):
1060P11.3, ACKR3, ADA, ADAMTS1, ADI1, AK4, AKAP8L, ATP2B1, BNIP3, BSG, BTG2, CADM1, CCDC85B, CCND1, CD36, CDKN1A, CXCR4, DBN1, DMTF1, DSP, EPHX1, EXOSC4, EZR, FABP4, FEZ2,
FKBP1B, FTH1, FUCA1, FUT8, GALNT6, GATA6, GDPD5, GPC4, GSN, GSTM3, H1-2, H2AC6, H2BC12, H2BC12L, H2BC4, H2BC5, HEBP1, HMOX1, HOMER1, ID1, ID2, IFI6, INSIG1, ISG15, ITGA6,
ITGAV, JAG1, KIAA0513, KLHL21, LAGE3, LAMA3, LMO3, MIR22HG, MYO1B, NQO1, NR4A2, P4HA1, PAPSS1, PEG10, PGK1, PIK3R3, PIP5K1B, PLEKHB1, PLS1, PRKAR2B, PRR7, QSOX1, RBP1, REEP1, RPL31,
SAT1, SELENOP, SLC12A2, SLC16A1, SOX9, SPINT2, SPTSSA, SQSTM1, SST, SULT1A1, TENT5A, TKT, XK, YPEL5, ZFP36

Decreased expression (131):
AEBP1, AKT3, APOBEC3B, AQP3, ASPM, AZGP1, BBOX1, BGN, BIRC3, CALML3, CBR3, CCL2, CCL5, CCN1, CCN2, CCNA2, CCND2, CDC25A, CDC42EP3, CDC45, CDC6, CDK1, CDKN2C, CEACAM5, CEACAM6,
CENPU, CEP55, CNN1, COL1A1, CREB3L1, CRISP3, CRYBG1, CXCL12, CXCL14, DCK, DTL, EDN1, EFS, EPHX3, FARP1, FEN1, FGFR3, FOXM1, GATA3, GBP1, GINS1, GINS2, GULP1, HLA-DPA1, HLA-DQB2,
HOPX, HOXB2, HOXB6, HOXC6, HPGD, IDO1, IFI16, IGF1R, IGFBP3, IGFBP4, IGL, IGLJ3, IL7R, IRS2, JADE2, KIF11, KLF6, KRT13, LMNB1, LRIG1, LY6D, MAD2L1, MAFB, MAP7, MARCKS,
MCM10, MCM4, MCM5, MELK, MSLN, MYBL2, NNMT, NOX4, OLFML3, PARP2, PDZD2, PDZK1, PLAAT4, PLAT, POLE2, PRKCH, PSMB8, PSMB9, RAD51, RAD51AP1, RAI14, RFC3, RGS1, SFN, SFRP1,
SGK1, SHCBP1, SLC27A2, SPINK5, SPRY2, SRSF6, TACSTD2, TARP, TEX30, TFPI2, TGFB1I1, THBS1, TMEM176B, TMEM97, TMPRSS11E, TNFSF4, TOP2A, TP53, TP63, TRBC1, TRD, TRDV3, TRIM29, TRIP13, TRIP6,
UBE2C, UPK1A, VCAN, WARS1, ZEB1, ZWINT

Gene list: BRD-K01436366_XMD-1150_HS578T_24_h_3.33_um
